# nrf1_22586274_liver_lof_mouse_gpl4134_gse35124

Organism: Mus musculus (genes given as human orthologs)
Source: Harmonizome dataset GEO Signatures of Differentially Expressed Genes for Transcription Factor Perturbations
Set type: transcription factor perturbation
Association: gene-transcription factor associations by differential expression of gene following perturbation of transcription factor
Measurement: gene expression by microarray

Increased expression (1638):
FRK, TFG, ZNF71, ANXA3, PKNOX1, CDAN1, CTHRC1, TAOK1, SRSF8, CELF2, WSCD2, SNRNP25, SLC39A4, RBM33, PHF21A, KRT18, SF3B1, OTOF, OSTC, ATP23, FGB, FAM135A, CA9, SLCO4C1, FSTL1,
CTTNBP2NL, CCT2, NFATC1, PVR, POLR3A, SLC6A6, SLC38A9, TAPT1, CBLN2, LTV1, NPDC1, AZIN1, YARS2, SAMD7, IL1R2, SMNDC1, LRRC42, BNC2, IL6R, PHF24, CA5B, USP30, VSTM5, IPO8, SLC6A15,
PTEN, KMT2C, ATP1B1, USF3, UQCR10, ANKLE1, IFT20, TBC1D8B, SMAD7, RAMP1, RAPGEF5, PTP4A2, EVI5, FAHD1, CX3CL1, CRHR1, GPX5, MIR23AHG, HGSNAT, NGFR, DSN1, CDA, SAPCD2, PPP1R9B, SEC24B,
SEL1L, CD44, CFAP47, RILPL2, AFAP1, ZNF383, SPAG6, TMEFF2, TTC13, SMAD5, PNO1, PDK3, CD99L2, AMMECR1L, GNAQ, CCDC78, IL18, GMDS, UQCR11, LOXL2, MAP3K10, REXO2, COL4A1, MKI67, C1orf50,
MCOLN1, DYNLL1, SLC25A40, USP6, NEIL1, MAP1LC3C, CACHD1, ZKSCAN1, TPM2, RARB, H1-5, IQGAP2, CDK12, SMC1B, THOC2, ABCC5, PTTG1, CLDN7, DIAPH3, CNPY2, POLD2, LY75, CYP4F11, IGF2BP1, MYH7,
RBP2, SLC26A10P, SEMA3G, IFT70A, PIKFYVE, TRIM34, IGF2R, EDIL3, ACAA1, FNBP4, ACP1, HPS3, KYNU, PDE4B, BLVRA, SAT2, TLCD4, RPAP1, KDM3A, DDX31, QKI, CYB5R4, SPICE1, ACO1, GOLGA6L9,
NOX1, PKLR, EXOC2, PBRM1, WIZ, TNFRSF1A, MINK1, FMNL3, CEP68, CLCN7, B4GALT6, ALDH3B2, DNAJB4, CYP1A2, CYP4X1, CLASP1, EIF3E, RGMB, ACTN2, CNTLN, HOXA1, SCP2D1, CMBL, PLEKHG2, XRCC2,
IL2, STAT3, ACTR1B, UROS, NUDT11, IL9R, RFX6, NAA15, HCP5, NUTF2, H2AZ1, MST1R, MSMO1, SLC25A23, HTRA3, PHACTR2, TIA1, LOC400794, NAA35, DVL1, ANAPC2, CFAP210, VAPB, AKAP4, SMTN,
ZNF232, ANKRD44, ANXA5, EBF3, TTR, SYTL2, RDH5, SLC22A5, SLC26A7, ATP5F1C, AFP, NRL, ESCO2, GNAS, FBXO44, PTPN14, SFT2D2, PCK2, NSRP1, LRRC8A, SNRPD1, CEP72, ABI3BP, UBE2C, ARHGEF7,
AHI1, KCNT2, APRT, ZCCHC18, TEX101, CANX, UBE2D4, CNDP2, FSD2, GALNT15, ITGA1, SCRT1, PRELID3B, FEN1, TMEM109, EPG5, DAB2IP, GFRA3, SAMD11, RB1, FAM171A1, KDM3B, CNIH1, TMT1A, PWP1,
TMEM185A, VN1R4, KTN1, NME4, INTS1, NPM1, FMR1, ZNF777, HLA-DOA, TEX15, RPS19, RAB30, EFCAB14, CXCL12, TRPM7, PHTF1, MAP4K5, GK, PER2, SS18, TRIM27, DNAJA3, PFDN5, S100P, MMP12,
MAD2L2, NDST4, CDC42EP5, ATP10A, PRKD3, ZNF599, INSM1, SKIL, ZBTB42, ANK3, C1QB, GPR108, A1CF, E2F1, PABPC1L, DOCK8, SDE2, JDP2, PIGM, LYPD6, GNG7, PLXNA2, PPP2R3C, C5orf22, CPNE9,
COL4A5, PRKAA2, TBX20, SCN1B, GRIN3B, DDX17, COX6A1, XRCC4, EGFL8, AP3M2, COG1, SMN1, CRTC3, DNPEP, HOMER1, COL4A2, ZNF8, PICALM, CREBZF, KRT71, IGLL1, AAAS, ERCC1, NSUN4, ESPL1,
PTPRZ1, HLA-E, ZNF608, PRLR, UGT8, GTPBP2, SLC2A3, PEX14, ZNF442, ELOC, HSPA1A, OR1D4, ING4, EEF1A1, HOXA9, ZNF181, SYCP2, CSDE1, REEP1, RC3H2, ITGB1, SOX13, CITED1, PSMC4, RIN3,
RPL18A, KCNS1, PLEKHF2, SVIL, AKAP9, LY6H, EED, TRIT1, DHRS9, ATP8B1, IFFO2, AP3B1, SRSF4, CD300LF, ZNF282, ACTR8, TRIM15, DUSP10, CLCN5, TAFA4, TNNT3, RANBP9, FXYD6, ZNF280B, PRMT6,
LNPEP, KCNMB1, ATP1A4, SHLD2, UACA, TSN, TRIM13, LASP1, EMD, ABL1, ARL16, ATXN1, POLR2B, CD164L2, POLA2, PRPS2, POLR2G, C2CD2, ATP2B1, HTR2A, PCSK7, KATNB1, MSH2, ASGR2, HYAL2,
TCOF1, BGN, CCNL1, MPPED2, ARHGEF12, ZNF90, PSMC1, ITGA5, RAB6A, DDC, PIK3R4, S100A1, DHFR, CENPB, KLHDC8B, ENOX1, CREB3L3, HEY2, KLHL26, ELP1, METTL17, ARMCX4, PLD2, UBE2V2, CCN1,
NLRP9, PTGR1, NLRP12, SERPING1, SIX4, EBF4, MFRP, ALDH16A1, CENPE, RPL32P3, DST, SNORD10, ARHGAP29, MFSD12, CRNN, TMEM186, HECW2, HMGB3, DONSON, RPS6KA5, PMPCB, NMRK1, ARRDC1, SDF4, SLC71A2,
KIF22, PPM1A, CD320, KRT12, GRIA4, UBP1, ZNF552, HDAC2, KIT, SRP72, ANKRD13D, MPC1, SIX1, ELAVL3, TLCD1, HLA-B, BPTF, GCNT1, MXD3, TGM4, TCTN3, PRKDC, ZNF726, CEBPA, RSRC1,
MYL11, PDZRN3, PRKAR1B, TBX1, PRO0471, SERTAD1, GLYATL2, PRP4K, ZDHHC6, NFKBID, PPIG, TSPAN1, RPAP2, AUNIP, CUL3, OSTF1, VKORC1L1, AFAP1-AS1, TGFBR2, OLIG1, TMA7, UGT2B10, SNX4, SIRAL2, WDR91,
BMP1, SPRR2A, NF1, CFAP263, NUP43, DERA, RFC2, NPB, IL15, FITM2, MED28, CBFB, NT5M, GOLM2, OR4A15, ZNRF2, COLGALT2, STAT1, JOSD2, URAD, EFCAB11, TGFBI, CNTN1, SLC71A1, TM6SF1,
MRM2, DAAM1, STYX, COMMD2, SEPTIN7P2, IFI16, ACTR2, PPP1R11, KCNH8, PNN, EBP, DAZAP1, FGL2, KCNJ9, MSL3, PDP1, LGALS3, CREB3, DPT, GSS, AQP8, NR4A3, FAM131A, DNTT, CNPY3,
LRRC3, UBFD1, RRM2B, ZFAND3, FLII, ATP8B3, ACSL1, PLEKHB1, SMYD1, CHP1, DDX18, CBLN1, GNB3, PIK3R3, PRKAR1A, RNASEL, CD79A, GEMIN5, KRTAP5-2, GTF2I, P4HA1, DIS3L, ZBTB41, PNRC1, CES2,
DNAJB11, PRG4, THAP11, ZNF25, NHEJ1, CYP4V2, AKAP10, ANXA4, SNAPC2, OR1E2, TAF6L, THOC1, IBTK, ZNF200, BPIFA3, DCN, MTCH1, CYP21A2, FLJ42627, PRSS56, FBXL9P, ZNF404, POLR2H, SF3B3, SMARCC2,
TNIK, ARPC4, MRPL28, DTNBP1, MLEC, UBQLN1, NRF1, HYPK, CIB1, TMEM61, CLIP1, TMPRSS6, OXCT2, TOMM34, AMOTL1, BCO2, SLC25A37, SERPINB1, CDKN1C, DELE1, FBXO22, CYP27B1, TUBGCP2, LNX1, LTB4R2,
TRAPPC2L, GGH, PALS2, RBM18, ATL1, ARHGAP28, PRODH2, ALG2, JUND, ATXN2, NDUFAF5, IGF2BP3, SFTPB, DNPH1, ATP9B, CARHSP1, APOBEC2, DMBX1, PLEKHA5, WDR11, TMEM70, MLF2, HDLBP, ADO, NR1H3,
SLC22A23, KCNJ10, ADRB1, FKBP11, EMB, BUD31, HMGCS1, USP39, CD300LD, DDX49, ZNF616, FHIT, AHCYL1, RAI1, TYK2, OLFML1, CENPH, CCDC66, MYO9A, MXI1, LRPAP1, ADAMTS19, IGSF5, TSC22D4, NPM3,
LOC283710, ADGRE1, IRF2BPL, SLC2A4RG, FBXO46, MARCHF1, WDR17, CRYZ, STRBP, ACTL6A, GAST, FGFR1, SEMA4A, ENTREP3, CLEC7A, NUDT16L1, IVD, CPNE1, HRCT1, KLK3, CCND2, CAND1, ANKRD7, MCM5, UPK2,
SERPINE1, POLR3F, PLTP, HPCAL1, CST6, PHKA1, ZNF621, SDCCAG8, VGLL4, TRPC6, PLA2G12A, LDB1, ZEB2, BTBD17, ITPRIPL2, PDE12, POLDIP3, PDPR, CACNA1D, UBE4B, MYL7, NPL, POLR1E, NDNF, IDH1,
TBCB, HYOU1, PLEKHB2, CD7, UTS2, RABIF, ASZ1, GPSM2, MAPK8, ASB8, VAV3, MSC, NDUFAB1, CYP2C8, PPP6R3, CDH11, PSEN2, NOLC1, ZMIZ2, PIGK, UBB, SON, RDH16, GPD1, GFM1,
ZNF711, GPALPP1, PRKG2, TMED10, NEU2, NEUROD2, PRMT3, BOLL, CPT1C, NDN, RAD54B, HIVEP3, CCL16, ADAM20P1, HOXC6, RNF213, CMTM7, CR2, LAIR1, SLCO4A1, MAT2B, HRAS, KLHL24, RBM5, POLI,
TBXT, IFI27, PKIB, GLRA4, CCS, DSCC1, TOR2A, GULOP, VIPAS39, RWDD1, PEMT, LARP4B, PFDN1, IDI2, TRIM28, VRK2, RHOBTB2, L3MBTL3, LRRN2, CEP41, NCAPG2, BCL2L2, PHYH, ATF4, TMEM134,
POLM, IRAK4, KCTD4, TLR1, SREBF2, TARS2, FIBP, POLG2, NUP188, EME1, ACCSL, ZWILCH, MGAT1, SOCS5, RPS6KB2, COPS3, THBS1, NIBAN3, PDHA1, PPP1R1A, USP32, SS18L2, ACP7, ALDOA, LDLRAP1,
DNAJB1, ATG14, TNFRSF1B, HOXB7, C1orf198, TRIM47, STAR, RWDD3, HMGCL, EXOSC6, COPG1, DYNC2H1, PRPF18, DNAJC19, PDE6A, PSMB3, MYNN, IQUB, CPSF2, MLLT10, SGF29, GABRQ, SLPI, GCC2, FOXRED2,
SNU13, ATP6V0E1, CEACAM19, TP53INP2, HBG2, ITIH2, MRPL57, ANKFY1, MYLK, GUK1, RPS12, TMEM82, FNBP1L, HRH3, SACS, TMEM126B, UBE2J2, LMLN, DNAJC3, INTU, KLHL36, KIF3A, DROSHA, UTP23, HSP90B1,
EGLN2, ZNF706, DDI1, EPHX1, STT3B, DESI2, LRRC2, ADAMTSL3, SIK2, SCG2, MMP2, CUTC, KIAA1614, MYO10, BCAP29, ALOX15, NDUFS4, TIGD7, GRK3, COMMD1, TEX261, CUL4A, GJA4, HLA-DMB, ORF1,
COX19, DCLRE1A, GSR, DUS2, SYT5, LOC100288152, PTPRN2, TRH, ADAM8, SLX4IP, TBC1D20, PIANP, TTC29, STRADB, IL27RA, ALAS2, PDXDC1, PHOSPHO2, ADH1A, DDX42, COL1A2, HSPA13, EIF3L, SPATA20, ATF6,
RMND5B, RCN2, PLD3, CSTF2T, SOD3, EOLA2, BOD1, UGT2B7, MUC17, NCR2, SERP1, NANOS1, PPP1R12A, MCUB, METAP2, THBD, CLPX, GRM2, XPR1, RRP1B, PLK1, TRIM39, RANBP2, SMC4, PRSS23,
TUSC2, TEX22, SLC4A5, TNRC6B, TM4SF4, TSC2, MEAF6, KIFC3, SPAG1, NHLRC2, CDKN1A, EIF4B, UBAC2, ERP27, CAP2, SLC41A3, PSMA3, CNOT12, ARMC12, CXXC1, MEP1B, KPNB1, CPB2, ALDH1A3, ZDHHC8,
KCNH2, EDNRA, MPP4, SMC1A, LHFPL6, RASL11A, VHL, PRKAG2, KIAA0586, DDHD1, LGALSL, GSX1, MCUR1, AKR1C1, TUBB, STIL, CLECL1, OTUD7B, MFSD11, LRBA, FZD7, APOBEC3G, XPNPEP3, SAA3P, PXMP2,
TMEM230, KCTD17, MATN2, RRAD, PRB3, SLC35A1, GRIN2A, RAB3GAP2, PRKX, GALNT14, MOSPD3, LIPI, MAGEA1, TESK1, TEX38, CYB5R1, ITLN1, LGI3, RABGAP1L, SSRP1, ADAM1B, NRP1, BAIAP2, PARVG, FAM227A,
SLC30A10, DLX3, GALNT13, PAPOLA, MESD, TUT1, HS6ST1, F8A1, ACOX1, NSG1, SF3B2, VASH1, LCE2B, CHD6, TARDBP, CELSR2, CLK3, RABL6, SYNPR, ALKBH8, RUFY2, PCDH12, SACK1H, SYNCRIP, TBC1D16,
GBGT1, MAGOHB, GABARAPL2, LTB4R, PIDD1, MBD6, LIPA, PAIP2, CRIPT, GRM6, UBA3, SERPINB9, UBE2NL, VSIG4, PPARA, TLE5, DSC2, ZFYVE9, GPR107, SORBS1, ADGRF5, ABCA5, PTPN11, CA2, RAPGEF2,
HNRNPUL1, TPD52, TOM1, SETD4, H2AC12, IAH1, NCF2, L3MBTL4, PSMB8, UBC, UTP14A, PLA2G4B, CD177, NUCLEOLIN, SPATA24, ABAT, KATNIP, PLOD3, TMEM242, TMEM106A, EIF1AX, EME2, TRIM25, NEK6, NR5A2,
MED20, LAMTOR1, ZFAND2B, PAPPA2, DRD2, AREG, FABP7, SPRR3, FCRLB, GANC, MCEE, TCF20, PLXNB3, AAMDC, SYNJ2BP, ZBTB17, PLAAT5, TNF, EXOSC9, ZBTB8B, APOOL, CCDC127, GOLM1, DRC11, IL36G,
NASP, SPON2, AGR2, CHM, ZFC3H1, RIPOR3, SUPV3L1, ORC3, INVS, NMUR2, MED11, EFNA4, PPAN, CRYBB2P1, ALKBH3, RANBP1, H3C7, TGFB1, AGTPBP1, BUB1B, PSD, KCNH4, ELAVL4, FSCN3, SLK,
SCAND1, UNC45B, CAVIN2, MED26, CCKAR, MED14, ADAM2, SGCD, NUP155, PUF60, RAB2A, MRPL3, SRCAP, UAP1, TOB1, ZFHX3, FAM43B, SCUBE3, FLT3, COQ10B, CMTM4, PSMD2, EVC, UPF1, ELF3,
CDC27, SOAT1, JPT2, RNF182, AGTR1, NCALD, CTSZ, SLC5A2, OMD, SPPL3, AGBL3, DIMT1, TSPAN15, SRSF1, LYN, MYBBP1A, MCM7, SPATA46, CTNNBL1, KLHL5, CYP7A1, GBF1, RNASET2, ITGA7, PCNT,
ESPN, MLLT3, SIPA1L2, LGI1, CCNP, SLC6A11, RHBG, EID1, ZSWIM6, C20orf96, CMAHP, MS4A5, G2E3, PAWR, KRT18P2, SCNM1, KLF12, ZDHHC3, UBE2M, KIFC1, PSMD11, TRABD2B, BLTP2, KRTAP2-4, CASD1,
CEP250, ZBTB24, NFKBIL1, KPNA4, CHMP2B, LPIN1, ASNS, MYO1D, RAB33B, SNAP29, CENPW, TMT1B, TLR8, OR6C68, PIK3R2, MSH5, RGS19, CNGB3, TERF1P1, S1PR1, ATG16L1, PLCH2, SAAL1, ZDHHC17, MED24,
FAM32A, NAGLU, SEC61A1, LCE2C, CXCL17, ANGPTL1, ASXL1, FADS1, VCL, MPHOSPH9, STK35, KLHL25, OR10H1, DAB2, OXR1, STON1-GTF2A1L, MTA1, XRCC1, GGPS1, THUMPD1, TTTY14, SNHG5, RAB17, SCN1A, AIMP1,
MYC, SEPTIN8, TAF4B, CLEC11A, CREB3L4, FANK1, H19, NEDD8, LEPROT, EIF2S3, UBR4, SERPINI2, GORAB, HERC6, ACIN1, CCDC166, TFRC, IQCF3, SLC45A4, HIVEP2, CCDC47, CPQ, MUC5AC, THOP1, POSTN,
GMPPB, CDK10, HEMK1, CDCA2, TMEM150C, RPS25, TEX30, POLR2E, NUDT15, PEG10, CCNK, SH3BP2, MRPL19, PACS1, STX7, PRG3, KLK10, EXOC7, SNRPC, GLOD4, CAMK2G, MNAT1, COP1, VAV2, RPL5,
TBC1D10B, PSKH1, FHDC1, SART3, CDC42BPG, ITCH, MFGE8, CTDSPL2, DDX47, ARMC3, IFNA4, VTI1A, TNS1, MYH10, CALM2, YWHAG, DIP2A, SCAMP3, ZNF674, FGF5, NOS1, CREG1, IDH2, UQCRC1, EIF2AK4,
TRAPPC12, ZFYVE19, COX7C, RFC4, YTHDF3, CCDC88A, CXADR, SPATS2, JAG1, CD82, ING2, STAG3, POU4F1, UAP1L1, TM4SF1, SELE, SFR1, RETNLB, TMEM190, FST, ESD, KRTAP16-1, VWA5A, KCNS3, ERMARD,
SESN3, GPM6A, PLA2G15, KIAA1328, HUWE1, VAMP7, SEPTIN6, TMPO, ZNF626, KLHL42, UPK3A, AQP3, GALNT4, SETD1B, DHPS, PIK3IP1, FLJ33534, SCFD1, NKX2-4, TOR1AIP2, ADISSP, FGD3, TIMM13, LTF, PTPRA,
MTG2, RNASE4, ZCCHC10, KCNJ14, UBE2G2, UBR1, PPIL2, PLIN3, OR10X1, FBH1, SPSB1, RGS10, TXNDC5, GOLGA3, SGPP1, IL36R, MMS19, TRIM33, MAZ, RNF13, MCM10, RPA2, ARRB2, MMGT1, PRG2,
GML, WDR82, CCDC70, ENPP6, MASP1, TMEM97, SOS1, BCAR3, TCFL5, LOC400099, HNRNPK, CD70, GPC3, SPRY1, SLC22A6, CAMKV, MIEN1, FBL, MDGA1, VAMP8, XYLT2, SNCAIP, CMTR1, RPL19, SLC25A10,
MRAS, AP2A2, LMF2, PAK3, SERPINA3, ZNF467, LRIG3, IFT140, MYB, DENND5A, MOB3A, ZNF443, ABCC6, RPS28, PMS1, GART, RNF112, APP, CLCN4, NOL6, SEPTIN4, RBM10, MRPS28, RPN1, NUPR2,
SOX8, HSP90AA1, CEP19, PEX16, FOXA1, TTBK2, LAMTOR3, PRDX2, TIGD1, BCL2L12, OR8H1, YEATS4, INCENP, EIF4G3, UBE2U, SLC38A1, CRHR2, COPA, GLB1, DCHS1, LOC100506125, FAM168B, CCL17, ATP5F1A, GJB3,
OAS3, CEP63, NREP, LMO4, POLE, MALSU1, PAICS, DBT, PDAP1, ID3, R3HCC1L, TFDP1, SPPL2B, STON1, GPIHBP1, MEGF9, POU3F1, SNAPC4, BEND6, MTHFD1L, TRIM62, TSPYL5, FAM81A, CKB, APOH,
PPP6C, TIGD5, CD2, SLC45A2, CRCP, VASN, EBF1, ZFAND2A, STXBP5, ZNF444, KIR2DL3, DDB2, TECTA, THOC6, BICD1, RTN3, NUS1, CXCR6, DHX37, ATRAID, PDSS2, MARCHF2, FANCA, LPAR6, MSN,
AP1M2, TAS2R31, SMC3, FUBP1, RASA4, CD48, LOC100507033, ZNF524, WNT7A, NEUROG2, NUP153, MRPS31, PPP3CC, IL6, SOX17, GTPBP3, SDHAF4, CBX7, SMAD4, ODF2, TP53I11, SH3RF1, DPP8, NUDT1, SLC17A6,
TET3, EHBP1L1, GAPDH, CYRIA, ATP2A2, AASDHPPT, MBOAT7, GJC3, PFAS, PCGF3, ABI3, SIGMAR1, SPEF2, VAMP3, FYRD1, FARSA, ADM, MED12, CLEC5A, PDIA4, RPF1, VCY, SNAP47, LGALS4, BCAS2,
SYNJ2, GOLGA7, TTL, PTGER3, RRM1, SPATA4, PBX1, SLC3A1, LTBP1, ECM1, PML, NUDT19, SDC3, GRK2, ZNF275, SELENOT, APLP2, HVCN1, BHMT2, GTF2E2, SESN2, PEF1, CALD1, RNF114, NAGS,
STIP1, TRAPPC9, THAP12, CAPN13, GJA1, NDUFS6, BOK, LIAS, PLOD2, EPHX3, LINC00473, DNAH8, MRPL52

Study: GSE35124
Link: http://www.ncbi.nlm.nih.gov/geo/query/acc.cgi?acc=GSE35124
